# pentetic acid-5264

Organism: Homo sapiens
Source: Harmonizome dataset CMAP Signatures of Differentially Expressed Genes for Small Molecules
Set type: small molecule perturbation
Association: gene-small molecule associations by differential expression of gene following small molecule perturbation
Measurement: gene expression by microarray

Increased expression (100):
ADAM12, APOBEC2, AQP7, ARHGAP4, ARID4B, ATPAF2, ATXN7L1, BAZ2B, BST2, BTN3A1, C22orf46P, CD2, CD79B, CDKN2A, CDO1, CHRNB2, COL19A1, COL1A1, COL5A2, CPA2, CYP3A7, DHRS7, DIO2, DRD2, DUSP10,
EFNB3, ELAVL3, EMID1, ERN1, FBXO41, FCER1G, FEZ1, FGFBP1, FLNC, FOXG1, GABRG2, GLB1L, GPR143, GSTT4, HEY2, IFI6, IFIT1, IFITM1, ITGB3, KCNK5, KLHL35, LARP4B, MC5R, MSI1, MUC6,
MVB12B, MYCNOS, NEURL1, NFATC1, NHERF2, NPR3, OAS1, OLFM1, OXCT2, PAX9, PCDH1, PCSK6, PHF20L1, PHF7, PHF8, PIGR, PIM1, PLEKHF1, PLK3, PRDM14, PRKCA, PSAT1, RAB3GAP2, RAB40AL, RFPL2,
RPS6KA6, RRP12, SDHB, SERPINI2, SIGLEC7, SIRPA, SLC1A2, SLC2A5, SNAP25, SNTA1, STK24, TAS2R1, TBKBP1, THRB, TMCC2, TMPRSS2, TNN, TONSL, TREX1, TRH, TRPM3, UCP1, UPK3B, WFDC2, ZBTB18

Decreased expression (96):
ACADSB, GPR19, YIF1B, GADD45G, TARP, SRPX, LMNB1, GABRB2, YY2, TRPV6, ATG2A, PLPPR1, USP27X, DNM1, KREMEN2, GPR85, NT5E, GPATCH2L, DGAT1, SECTM1, CSF1R, CMKLR2, ACTL8, H2BC17, TOM1,
ALPK1, PCDHA5, DAPP1, H4C5, EXOC6B, GCNT1, SYNGR3, ODAD2, GUCY1A2, GNG4, CLBA1, CHST7, MYOZ3, TTLL1, CHM, NOCT, DYRK3, NOL12, TANC2, ARRB1, CCDC85C, CBL, CLCN6, WARS2, CLDN1,
THNSL2, CXXC4, HSD17B1, NDE1, WDR33, RIGI, FBXO4, WDR19, CIDEC, PRR4, RPL10L, RFTN1, PRSS53, RAB3IL1, LGALS4, SLC25A21, FAM184A, HNRNPA3P1, BHLHE41, LINC03124, PCDHB13, ARC, DNMT3A, PLEKHA6, HOXC5,
H1-4, CENPO, CLUHP3, ATP6V1G2, C5, CHRM3, HLA-DMA, CGREF1, TLR5, ARHGEF17, MOSPD3, LY6G6C, UBTD1, CBR4, STEAP1, KLHL26, NUDT18, GPRIN2, GID4, GRB7, ZNF516
